Organism: Homo sapiens
Source: Harmonizome dataset LINCS L1000 CMAP Signatures of Differentially Expressed Genes for Small Molecules
Set type: small molecule perturbation
Association: gene-small molecule associations by differential expression of gene following small molecule perturbation
Measurement: gene expression by L1000 assay

Increased expression (96):
1060P11.3 A2M ADGRF5 ADM ARHGAP29 ATF3 BAG3 BCAM CA2 CADM1 CAMK2N1 CASP1 CAV1 CCN2 CD24 CD9 CHAC1 CHI3L1 CHN2 CLDN3 COL4A5 CRABP2 CXCL10 DDIT3 DDIT4
DDR1 DKK3 DOK5 DSP EDN1 EFHD1 EFNB2 EGF EPAS1 EPCAM ERBB4 EREG F2RL1 F3 FEZ1 FGFR2 FLT1 FN1 FRZB GADD45A GATA6 HACD3 HES1 HMOX1 HSPA6
IER5 IGFBP5 IPO13 JAG1 KCNJ2 KLF7 MT1E MT1F MYC MYO1B NFKBIA NQO1 NRCAM NRG1 NRIP1 PEG10 PSMF1 RAPGEF5 RARRES2 RGCC RGS5 S100A8 SAT1 SERPINE1 SLC27A3
SLCO3A1 SNAI2 SOX17 SST ST6GALNAC5 SULF1 SYNJ2 TACSTD2 TFAP2A THBS1 THBS2 TMEM176B TPP1 TRIB3 VEGFA VTCN1 WASHC5 XIST ZFP36 ZFP36L2 ZNF395

Decreased expression (67):
KIF20A MAGEA12 GNPTAB PROM1 TCN1 GALNT1 ANXA6 EMP3 HOXC6 GAD1 AURKA SIDT2 ANXA7 PPP2R3C RETREG3 STOM MRPS30 CORO1C ADAM28 TGFBR3 CEACAM5 SLC1A1 RPIA ACSF2 ATP6V0B
RPS11 TXNL4A FOLR1 CD59 RAE1 FASTKD5 MAGEA1 EIF1AY BST2 RBM34 KANK2 FUCA1 RPS4Y1 PRR7 NPY1R CHPT1 CCNF STUB1 IGHM DNMT3B IGFBP4 LBR CDC123 MAGEA6 PPP1R2
JADE2 PSCA TOP2A DDX3Y NPY KCTD5 RARRES1 CDKN2C PWP1 MAGEA3 SACS UBE2S PLK1 RPS6KA1 VOPP1 SFRP1 MPHOSPH9

Set: BRD-K43620258_3,5-dichloro-2-hydroxy-N-(2-methoxy-5-phenylphenyl)benzenesulfonamide_H1299_6.0_h_80.0_um
